Organism: Mus musculus
Source: Enrichr library RNA-Seq Disease Gene and Drug Signatures from GEO
Set type: genes differentially expressed between conditions of a GEO RNA-seq study
Resource: http://www.ncbi.nlm.nih.gov/geo/

Up-regulated or higher (497):
Trf Wdr25 Mideas Wfdc17 Ppat Baz1a Exoc3l4 Snx30 Cd93 Sparc Rpl36al Rps27a-ps3 Cad Anln Ighg2b Tmem131 Rps6ka5 Dars1 Gsr Pld4 Igkv6-17 Ptpn13 Hdac4 Ccl6 Tal1
H2-Q2 Akr1c12 Gm15387 Dnmt1 Cotl1 Chst11 Pcna Stom Sapcd1 Khdc1a Nek9 Mnat1 Zfp36l2 Nsd1 Ndrg3 Plac8 Gm29216 Pnp Lims1 Arhgef3 Polr1f Ppp1r14b Gnl3 Spib Ptgr2
Ighv5-4 Gm26992 Xxylt1 Large2 mt-Nd5 Igkc Scart1 Nedd4 Lyst Rasgrf2 Lipo3 Bcr Slc45a3 Bmp7 mt-Nd6 Tmem121 Hk1 Id1 Igkv1-88 C1qb Wars1 Snca Mcm5 Psmc1 Mis18bp1
N4bp2 Prps1l3 Kif15 Syngr2 Tubb3 Gm13237 Trgv4 Trgc4 Epsti1 Socs5 Bmf Osgin1 Uck2 Mrc1 Prxl2a Mtrnr2l7 Cdr2 Trgv3 Ccng1 Itpk1 Crip1 Ly6c1 Gm10052 mt-Atp6 Pde3b
Ppp4r3a Dmtn Atad2b Lsr Hes1 Cxcr3 Trgv1 Glrx5 Als2 Tnfrsf8 Mtf2 E2f2 Ccl8 Dicer1 Slc7a5 Slc23a4 Alas2 Zmat3 Dennd4a Gm12671 Gm28661 Papola Erh Uhrf1 Prmt7
B4galt1 Nin Zfp991 Spta1 Igf1r Capn5 Cpa3 Ighv7-1 Fgf13 Gfra1 Auh Spats2 Xlr3b Pgam1 Plin3 Fcgr4 Rin3 Heg1 Il9r Pkdcc Trbv15 Cma1 Pcnx1 Mthfd1l Ddx1
Tulp4 Gypa Emid1 Tmem108 Slc25a12 Tspan33 Top2a Dtl Selenop Nrarp Pik3r1 Spp1 Uaca mt-Nd4 Siva1 C1qa Npm1 Slpi Lrp12 Hectd1 Cpox Ggta1 Cdk6 Atp6-ps Mtap
Ddit4 Trbv16 Bri3bp Ran Mpp1 Samsn1 Rps27l Gda Trgc3 Snx13 Hbb-bt Epg5 Hba-a1 Mta3 Fabp5 Add2 Hells Ube2l6 Rab44 Smo Clec10a Frmd6 Ncapg2 Ptpn14 Ndrg1
Tmem229b Mthfd1 Abcb10 Mcm4 Rps29 Fam111a Hbb-bs Pclaf Wdr76 Igha Ccne2 Sfxn1 Ca2 Nucb1 Pkm St8sia1 Padi2 mt-Co1 Ldha Coro2b Myh10 Rhag Mthfd2 Sf3b6 Aldh1b1
Cenpo Rrm2 Fstl3 Ncapg Tgfbr1 Nt5c3 Zdhhc2 Sox13 Tnnt1 H2-T5 Aim2 Sstr2 Pola1 Pa2g4 Zfp268 Pabpc1 Gm2011 Knl1 Rrm1 Nmral1 Atm Ighg1 Rasl11b Atp13a3 Epb42
Oxr1 Trbv17 Dhrs11 Hemgn Bid Greb1 Plxna1 Atad2 mt-Nd4l Espl1 Fkbp3 Rgs3 Fads2 Las1l Nudt4 Sos2 Dnah8 St3gal1 C1qc Pdgfrb Acp1 Rnf130 Cd79b Aqp1 Kpna2
Tent5c Rac2 Hmga1 Foxo3 Nln Pxn Ermap Cdca7l Cdc6 Cdca4 Gng10 Itga4 mt-Cytb Cbx5 Trbv12-2 Trgc2 Shmt1 Specc1 Tuba1b Stmn1 Col1a2 mt-Co3 Cers4 Gzma Brpf3
E2f6 Gmfg Riox1 Lrrc32 Ccnd2 Lars2 Chd9 Ahr Zbed4 Tfpi Dkc1 Igkv1-135 Psma3 Cdh23 Pdzd2 Dync1h1 Pcm1 Lgals1 Sfrp2 Ddc mt-Nd2 Serbp1 Fut8 Odc1 Xrcc6
Nfil3 mt-Atp8 Iglc1 Ctsh Necab1 Alad Eif2s3x Strn3 Angpt1 Asxl2 Hivep3 Plekha7 Gpx1 Oat Spag9 Ngfr Klhl4 Sptb Gpsm1 Unc93b1 mt-Nd3 Ahnak Blvrb Iglv1 Ccna2
Sertad4 Il7r Adgrg1 Napsa Mcm3 Slfn3 Fech Gm10359 Tedc1 Atxn3 Tmem151b Skp2 Slc15a2 Myzap Herc1 Zbtb1 Hmox1 Tpi1 Ank Ank1 Slc4a1 Slc25a37 Atf4 Tmed8 Nucleolin Gm266
Cnn3 Erhrt-ps Arsi Mki67 Kcnc3 Pkp3 Zfp783 Arfgef2 Arf6 GM15662 Matcap2 Coxfa4l3 Ptma Jchain Il12rb2 Xpo7 Scd2 Col1a1 Ubr7 Apoe Trbv13-2 Padi4 Pum2 Rhd Slc16a1
Oprk1 Saa3 Nrp1 Eif5 Ighv5-9-1 Ubash3a Eno1b Cdk5rap1 Mapk8ip1 Cdkn2a Arhgap5 Izumo1r Fbp1 Aqp11 Gm45234 Gpr83 Nt5dc2 Syce2 Nol10 Mgat4b Tmcc2 Hba-a2 Cdkn1a Cd160 Cdc45
Pdlim5 Brix1 Syt13 Usp1 Eci1 Camk2a Emilin1 Galk1 Bsn Tspan6 Chil3 Tpx2 Ptp4a3 Ahsa1 Nop58 Igkv4-72 Amd1 Fbxl5 Neb Erg Zfp704 Tbc1d14 Btbd7 Tspan9 Snu13
Trim10 Hmbs H2-T10 Ighv10-3 Mapkapk2 Vwce Kank4 H2-T7 Sav1 Col27a1 B4galnt2 Ipo7 Hsp90aa1 Smim5 Myc Slc66a3 Kmt2a Gramd4 Tagln2 Igkv6-20 Ube2o Trgc1 Smc2 Trgv2 Ephb2
Apobec3 mt-Co2 Eif4a-ps4 Isg20 Ssbp3 Cpsf2 Bag3 Atp5mj Gbp6 Dglucy Eif2s1 Mcm6 Serpina3n mt-Nd1 Slc16a10 Nav2 Igkv3-2 Akap12 Smc6 Bpgm Hmgb2

Down-regulated or lower (496):
Dgkd, Arhgdib, Uba52rt, Endou, Degs1, Dpp4, Macf1, Hp1bp3, Eif4a2, Gm525, Srsf5, Gtf2i, Bag6, Rps8, Jund, Ly6d, Gbp4, Itm2b, Rpl34, BC005537, Dnajc3, Ccnl1, Colq, Cd27, Top2b,
Csnk1a1, Rps3a1, Lrrfip1, Jup, Ccni, Ddx6, Raly, Nherf1, Arhgef10l, Tcf12, Rpl36, Nisch, Cdk5rap2, Satb1, Tpt1-ps3, Cd8b1, Cnp, Ewsr1, Pfn1, Gramd1a, Ablim1, Selplg, Wdr1, Emb, Rpl15,
Prps2, Laptm5, Rorc, Celf2, Fus, Ccnl2, Igsf23, Iqgap1, Rpl9, H2-D1, Rpl15-ps3, Cerk, Usp3, Ptpra, Rapgef2, Ncor1, Pik3r5, Znrf1, Tmbim6, Dzip1, Ripor2, Gnai2, Ddx39b, Mvb12b, Ogt,
Mier1, Myl12a, Phf2, Eif4g3, Il2rg, Rpl6, Grk2, Gm10275, Gm9843, Mknk2, Mta2, Smg1, Vav1, Ccnd3, Rpl26, Atp5f1a, Sfpq, Arhgef6, Snrnp70, Diaph1, Ctla4, B2m, Rps10, Cnot6, Rpl7a,
Vcp, Pdcd4, Rplp0, Acin1, Rpl18a, Hsp90b1, H3f3b, Pik3cd, Prkd2, Hnrnph1, Surf4, Rps27, Snn, Camk4, Sdf4, Sf3b1, Adcy1, Rps16-ps2, Map4, Myl10, Bcl11b, Rack1, Myh9, Cep250, Mbtps1,
Arf5, Stx6, Atp5pd, Fam169b, Cnn2, Rpl3, Ets1, H2-K1, Plcg1, Ldb1, Nbeal2, Fkbp5, Rps5, Anapc5, Chd3, Cdc42se1, Cd8a, Dck, Rps14, Eef2, Eaf1, Pld3, Rps12-ps3, Hdlbp, Tcof1,
Akr1b1, Oaz1, Lipa, Rnaset2b, Ahcyl2, Rpl37a, Ptprc, Gbf1, Eif3h, Itpr2, Man2b1, Rps2, Pdia3, Clic1, Myo18a, Wnk1, Cap1, Rhoa, Sbf1, Gm10288, Son, Rps18, Eif1, Fermt3, Ube2d3,
Ighm, Rpl10-ps3, Ramp1, Stat1, Rpl17, Rpl29, Dgkz, Rps19, Ppp2ca, Actn4, Cfl1, Cd3d, Tmsb4x, Arf1, Dnaja1, Ptbp1, Ezr, Rbm5, Sf1, Sla2, Rps4x, Tpt1, Pag1, Dntt, Trim28,
Rpl23, Tapt1, Trbc2, Rpl35a, Adgre5, Mbnl1, Erdr1x, Dnm2, Tap2, Plxnd1, Lck, Psmb8, Grk6, Ddx5, Carmil2, Actn1, Trp53inp1, Trbc1, Ganab, Arhgap4, Eef1g, Arpc1b, Eef1a1, Srsf11, Oga,
Prnp, Atp5f1b, Fmnl1, Ets2, Arl6ip1, Rpl39, Rpl13a, Eif4g2, Nckap1l, Rps27a, Cox4i1, Ppt1, Lat, Limd2, Arglu1, Trbv1, Ctsd, Map4k2, Ostm1, Arpc5, Il16, Hnrnpk, Tmem123, Dennd2d, Saraf,
Tln1, Ywhaz, Ubb, Tuba1a, Tia1, Ucp2, Cd24a, Pan3, Morf4l1, Adam12, Fam78a, Psap, Nebl, Lamp1, Supt5, H3f3a, Btg1, Dgka, Card10, Cd82, Hspa8, Rpl13, Rmnd5a, Rps21, Trbv2,
Tsc22d4, Atrx, Cct2, Cox7a2l, Ppp1ca, Gm15280, Npc2, Fbxl12, Hdac7, Ly6e, Ppia, Mettl6, Flna, Fkbp8, Rsrp1, Cbl, Traf3ip3, Eno1, Arhgdia, Mef2d, Shisa5, Ptprf, Gstp1, Ywhae, Ptprcap,
Ube2i, Agfg1, Ap3s1, Lmo4, Hnrnpa3, Rpl23a, Rpl41, Txnip, Gm7536, Rpl8, Kremen1, Coro7, Nxf1, Ifi203, Khdrbs1, Coro1b, Rpl19, Rpl27-ps3, Arhgap30, Ankrd11, Rpl18, Kdm3a, Rbm3, Mdm4, Rpn2,
Tubb5, Srrm2, Sptan1, Arhgef1, Ubc, Rpl32, Ctnnb1, Itk, Nabp1, Ppp6r1, RP24-560O24, Ergic1, Ddx54, Tpm3, Rras2, Dnajb6, Rps20, Adcy7, Lcp1, Rps15a, Hdgfl3, Rtn3, Cdca7, Fam107b, Sla,
Hnrnpl, Acap1, Rps16, Rpl7, Cd47, Tle5, Ldhb, Cnot1, Noct, Lta4h, Cux1, Il2ra, Ddb1, Gldc, Tcf7, Atp1a1, Drc1, Dnajc7, Fcho1, Rps15, Cd74, Macroh2a1, Rps25, Trp53i11, Fam168b,
Ikzf1, Dtx1, Hnrnpf, Smc4, Rpsa, Hjurp, Actg1, Thy1, Smyd2, Cmtm6, Nono, Hnrnpdl, Ddx17, Lcp2, Rps11, Rpl28-ps1, Rps3, Utp25, Myl12b, Arpc2, Rps24, Rasal3, Sidt2, Rplp2, Itgb2,
Desi1, Esrp1, Hsp90ab1, Tbc1d10c, Pip5k1c, Zap70, Srrt, Msn, Prkcsh, Adam19, Cd3e, Rpl4, Rpl11, Uba1, Cd3g, Pcbp2, Trim66, Slc44a2, Notch1, Maz, Myb, Leng8, Ifngr1, Tcf25, Prrc2c,
Cyb5a, Atp8a1, Actb, Prrc2a, Nsg2, Sgk3, Prkacb, Sell, Skp1, Sin3b, Srsf3, Pten, Rdh10, Eif3f, Trac, Usp7, Jak1, Chd4, Slc38a6, Atp2a3, Mxd4, Slc16a5, Arhgap45, Calr, Csk,
Rps26, Itgal, Gm15500, Gsk3a, Hnrnpa2b1, Gtf2h4, Themis, Wasf2, Cd4, Rpl24, Rpl21, Zdhhc8, Rps6, Rbm39, Rcsd1, Rpl10a, Esyt1, Rag1, Tnks2, Edem1, Coro1a, Rpl31-ps8, Aff1, Actr3, Rpl14,
Bcl2, Sun2, Rps9, Eef1b2, Cd164, Srsf6, Slc12a7, Lsp1, Trpc4ap, Prkar1a, Cyfip2, Gnb2, Brd2, Ephb6, Sash3, Mcl1, Gpi1, Tnk2, Atp6v0a2, Cd2, Sh3kbp1

Set: FLT3 Thymus - leukemic cells Knockout GSE61971
Study: GSE61971
